CA9
Homo sapiens, Harmonizome dataset LINCS L1000 CMAP CRISPR Knockout Consensus Signatures

carbonic anhydrase IX. Carbonic anhydrases (CAs) are a large family of zinc metalloenzymes that catalyze the reversible hydration of carbon dioxide. They participate in a variety of biological processes, including respiration, calcification, acid-base balance, bone resorption, and the formation of aqueous humor, cerebrospinal fluid, saliva, and gastric acid. They show extensive diversity in tissue distribution and in their subcellular localization. CA IX is a transmembrane protein and is one of only two tumor-associated carbonic anhydrase isoenzymes known. It is expressed in all clear-cell renal cell carcinoma, but is not detected in normal kidney or most other normal tissues. It may be involved in cell proliferation and transformation. This gene was mapped to 17q21.2 by fluorescence in situ hybridization, however, radiation hybrid mapping localized it to 9p13-p12. [provided by RefSeq, Jun 2014] (NCBI Entrez Gene Database, 768)

Link: https://ncbi.nlm.nih.gov/gene/768
Set type: gene perturbation
Association: gene-gene associations by differential expression of gene A following perturbation of gene B
Measurement: gene expression by L1000 assay

Increased expression (250):
STEAP1, HAL, SSBP2, CPVL, DNAJA3, CRIP1, TMSB15A, MBOAT7, ECI2, DCXR, LRIG1, CST3, NFKB2, EGR3, NAT1, LAGE3, CHAC1, NRGN, TMX4, PTGS2, RPS5, LIPT1, TMEM106B, CSGALNACT1, STXBP2,
TXNDC9, ZBTB18, SERPINB9, IL1R1, CLGN, MT1E, BMP4, CDKN2C, FMO5, SELL, LY86, GPR183, SNX17, CARHSP1, MRTFB, GSTT2, NTS, ELOVL5, BCL11A, WFDC2, GULP1, RRAGA, CFH, HILPDA, CRIP2,
ARMCX2, GJA1, TNNT1, ATP5MC2, GUSBP3, F13A1, GIMAP4, ADSL, IRX5, MT1G, NUDT11, CSRP3, CDCA4, SORD, RPS4Y1, TREM1, GPC4, ERGIC3, CDKN1C, ADGRE1, EXOSC4, SESN1, ACP3, CNIH1, ARL3,
FKBP1B, RPA3, HOXC6, RNASE1, HHEX, BMX, GYPC, AKR7A3, ZDHHC6, NIBAN1, ERAP2, TNFSF4, ECHDC2, RIOX2, PPIH, F5, LRRC17, RDH14, IFT52, MRPL17, SMARCA1, RFC5, RESF1, RHOT1, TIA1,
CD302, P2RY14, NAAA, CTSK, FGFR1, RLIG1, TMEM106C, C1QTNF3, CLU, ZNF217, MYO5C, C8orf33, RNASEH2A, MSANTD2, TIMM9, PDE2A, HLA-DPA1, RXYLT1, ICAM2, KRCC1, NOTCH2NLA, PRIM1, SYT17, PLK1, MRPL58,
BPHL, HOMER1, GATC, ITPR3, COG7, FRAT2, VCAN, CYP2E1, STK39, ATRAID, CAMKK2, TNFAIP8, R3HDM2, PIN1, COMT, DAXX, MAGT1, HLA-DMB, GLB1L2, PEX3, SLC2A4RG, ALCAM, EIF3I, CYBRD1, MYCN,
H2AC25, MT1F, PPIE, ERAP1, CST6, SNHG32, PDP1, TKTL1, RSBN1, JAM2, HSD11B1, PPP2R3C, BIRC3, UBE2E3, PPP3CB, EFCAB11, AKR7A2, MLPH, GNAO1, ANXA5, XPNPEP1, FBXO5, ACTL6A, EAPP, NPY1R,
NCOA1, VKORC1, NME4, NDUFAB1, SAP30, GOLM1, RAC2, HMGN5, ALDH6A1, PXMP4, ADD3, GRAMD1C, SAR1B, HS3ST1, NPIPB3, TSEN34, ZNF652, GADD45G, SLC15A2, FAF1, MT1H, C17orf75, ASXL2, LORICRIN, EFNB2,
FZD6, PREB, EFNA4, NDUFB8, CD99, HLA-DOB, OXSM, CCKBR, PCYOX1L, TNFSF10, EPHX1, MTMR11, ARL4A, CNNM3, ABCD3, SRPX2, IKZF1, ERI2, CDKN3, GPN3, SNAP29, MRS2, CHN2, TFPI, ANKRD49,
CCK, TSPAN6, CYRIA, ETNK1, ITM2A, TTC27, GARS1, HDAC1, ACAD8, EIF2D, MT1HL1, GCAT, OLFM1, PSMA5, ALG6, PLEKHF2, ALPL, MRPL49, ENPP4, HERC5, TMEM168, YPEL1, APOC1, CPPED1, EIF1AY

Decreased expression (250):
S100A8, RBM34, KRT14, GNAS, HMGCS1, OLFM4, CRYAB, HSPB8, KRT6A, AQP3, SLPI, S100A9, S100P, MMP1, INAVA, CEACAM6, SPOCK2, HSPA1A, SERPINB2, LCN2, SERPINB5, KRT13, ASS1, LTF, KRT17,
KRT19, RND3, KRT5, KRT6B, SCD, SQLE, PI3, GABRE, CLCA4, MMP9, CEACAM1, KLF6, SERPINA1, CTSZ, TIMP3, TFRC, NEAT1, C3, KRT16, LGALS4, PDZK1IP1, CEACAM7, CTSD, TRIM29, CHGB,
ANGPT1, MEN1, C1QB, S100A10, TGFA, C1QA, LAMB1, KLF5, TCN1, PERP, PLK2, S100A2, FGFBP1, MMP7, CEACAM5, GPX3, ASAP2, LYN, RFTN1, ZIC1, CHD7, AKR1B10, CA2, COL6A2, INHBA,
DKK1, C1S, SPRR1B, RGS5, GADD45A, EPS8L2, CXCL13, FNDC3B, MMP3, RET, GPRC5A, GPX2, PLXND1, THBS2, DYNLL1, GALNT2, PODXL, MIR22HG, CLCA2, CXCL14, EMP1, JAG1, CXCL2, RCAN2, TXN,
SPRR3, POU2AF1, LYPD3, HSP90AA1, PALLD, SH3BGRL3, DIPK1A, CDH1, AKAP8, FTH1, CCNA2, MUC5B, S100A14, MXRA5, TAX1BP3, DNAJB6, NELL2, KLK10, P2RX5, AKR1C2, JMJD6, MET, PTHLH, CXCL8, CA12,
NCOA3, NOTCH1, SPINK1, AMOTL2, PLCB4, LGALS3BP, DAB2, GAREM1, ITGA6, RIPK4, TMEM176B, S100A11, ESF1, PKP1, RBPMS, EPB41L3, SMAD7, KPNB1, GPNMB, NRCAM, CES1, REG1B, SLC39A8, SOX11, ANKRD11,
DENND1B, ADM, SOWAHC, BHLHE41, MGLL, WIPI1, SLC2A5, LY6D, PLTP, TNS3, JUND, LAD1, DRAM1, TYMS, LIMCH1, H1-2, EIF5B, NFASC, ASPH, SIK1, MAPK6, RNF128, PCLAF, SNAI2, SPATS2L,
HK2, S100A7, DDX21, RRBP1, RARRES1, MAGEA3, CLCA1, CUX1, FERMT1, PGGHG, HSPH1, POSTN, SERPING1, COQ8A, FABP4, ADAMDEC1, SPINK4, ZNF195, SETBP1, CRISP3, EGFL6, PCOLCE2, IRAK1, EPHA2, NEFM,
CAPN3, TIGAR, PPP2R2B, SYNM, MAB21L2, DST, YWHAH, LIPG, LIMA1, MEST, TENT4A, LSM5, BBOX1, TACSTD2, ITGAE, SLCO2B1, IL1RN, BEX1, RGCC, PPP2R5E, HTRA1, PTK2B, BAHCC1, ACTN4, RHCG,
VPS4B, TP63, LRRC8D, ENAH, AOPEP, BGN, MUC2, ANGPTL4, C3AR1, BMP2, AGT, PDGFRB, CDKN1A, DDX3X, MICAL1, SLC6A3, GLUL, MICALL2, FBN2, GSDMB, SERPINB1, H2BC5, SPRR1A, STK26, TEX10
